soman 7305 rat GSE13428 sample 2638
Rattus norvegicus, Enrichr library Drug Perturbations from GEO

Study: GSE13428
Set type: genes differentially expressed after treatment with a drug or compound
Resource: http://www.ncbi.nlm.nih.gov/geo/

Up-regulated or higher (441):
Abhd2, Abra, Acot2, Adamts1, Adamts9, Adcyap1, Adm, Ago2, Akap12, Akirin1, Akr1b15, Alb, Aloxe3, Angpt2, Angptl4, Ankrd33b, Ano6, Arc, Areg, Arf4, Arhgef3, Arid5a, Arid5b, Arih1, Arl4a,
Arl4d, Armcx5, Arpp19, Arpp21, Aspm, Atf3, Atg16l1, Bag3, Baz1a, Bcl3, Bdnf, Birc3, Brinp1, Btaf1, Btg2, C2cd4b, Calca, Cartpt, Cbr3, Ccl2, Ccl3, Ccl4, Ccl7, Ccn1, Ccnl1,
Cd14, Cd44, Cd83, Cdc73, Cdkn1a, Cdr2, Cebpb, Cebpd, Cemip, Ch25h, Chac1, Chrne, Cited2, Cnksr3, Cnot6l, Col4a1, Col4a2, Col9a1, Coq10b, Cp, Cpg1, Creg2, Crem, Crh, Crhbp,
Cry1, Cry2, Cryab, Csrnp1, Cth, Ctrb1, Ctu2, Cwc25, Cxcl1, Cxcl16, Cxcl2, Ddit3, Ddx10, Dennd2c, Dennd5b, Dio2, Dip2b, Dmp1, Dnajb1, Dnajc9, Dnmbp, Dok5, Dtna, Dusp1, Dusp11,
Dusp16, Dusp2, Dusp4, Dusp5, Ect2, Egr1, Egr2, Egr4, Ell2, Emd, Emp1, Eprs1, Errfi1, Ets1, Etv3, Ext1, Fam107b, Fam110c, Fam111a, Fam13c, Fbxo33, Fcgr2b, Fermt3, Fezf2, Fgl2,
Flna, Fn1, Fos, Fosb, Fosl1, Fosl2, Frmd6, Fundc2, Gadd45a, Gadd45b, Gadd45g, Gbp2, Gch1, Gcnt2, Gem, Gpd1, Gpnmb, Gpr19, Gpr4, Gpr88, Gprc5a, Gsto2, Gtse1, HIST1H4B, Hbegf,
Heca, Hectd2, Hmgb2, Hmgcr, Hmox1, Homer1, Hsf2bp, Hspa1a, Hspa1b, Hspb1, Hspb8, Hsph1, Htr4, Ibsp, Icam1, Idi1, Ier2, Ier3, Ifitm1, Ifitm3, Ifrd1, Il18, Il1a, Il1b, Il4r,
Il6, Impdh2, Inhba, Inmt, Inpp5d, Insig1, Iqub, Irak2, Irf1, Irf8, Irs2, Itgb3, Itpkc, Jak2, Jarid2, Josd1, Jun, Junb, Kcnk12, Kdm6b, Klf4, Klf6, Klhl41, Kras, Lbh,
Lcn2, Lgals3, Lin54, Lmo7, LOC100360507, LOC100363708, LOC100365106, LOC100910573, LOC100910826, LOC100911596, LOC100912041, LOC100912383, LOC100912446, Tsc22d1, Depp1, Susd6, LOC679612, LOC683399, LOC684841, Tcim, Lrg1, Lrrc32, Lrrc8b, Lrrfip1, Maff,
Mafk, Man1b1, Map2k3, Map3k6, Map3k8, Mapk4, Marchf11, Mcl1, Mcub, Med23, Mef2c, Mepe, Mlf1, Mllt3, Mmp3, Mn1, Mogat1, Msn, Mt1a, Mt2, Myc, Myd88, Ndel1, Ndufa5, Nectin3,
Nedd4l, Nedd9, Nfe2l2, Nfil3, Nfkb1, Nfkb2, Nfkbia, Nfkbiz, Nip7, Nmd3, Nos3, Aopep, Nr4a1, Nr4a2, Nr4a3, Nrdc, Nuak2, Nup93, Nup98, Nxf5, Olr1, Onecut2, Osbpl6, Osgin2, Otud1,
Oxnad1, Papola, Pard6a, Pawr, Paxbp1, Pcdh8, Pcgf5, Pcna, Pcsk1, Pde4b, Pde7b, Pdk4, Pdlim1, Pdp1, Pdpn, Pdyn, Peli1, Penk, Per1, Pgm2, Phlda1, Piezo1, Pla1a, Pla2g3, Pla2g4a,
Plagl1, Plat, Plau, Plcl1, Plek, Plek2, Plekhf1, Plin2, Plk2, Plk4, Pmepa1, Pnoc, Pnpla2, Popdc3, Postn, Ppfia2, Ppig, Ppm1k, Ppp1r12a, Ppp1r15a, Ppp2r3b, Prc1, Prickle1, Procr, Ptges,
Ptgs2, Ptp4a1, Ptpro, Pvr, R3hdm1, Rasgrf1, Rasl11b, Rassf1, Rbm14, Rbpj, Rcan1, Rcan2, Rd3l, Ret, Eola1, Steep1, Rgs1, Rgs2, Rgs4, Rhoq, Ripk1, Ripk2, Ripk3, Rlim, Rln1,
Rnf122, Rnf128, Rorb, Rrad, S100a9, S1pr3, Samd4a, Sat1, Sbno2, Scg2, Sclt1, Sec24d, Sele, Serpina3n, Serpinb2, Serpine1, Serping1, Sertad1, Sertad2, Sgk1, Sh3rf1, Siah2, Sik1, Sik2, Slc15a3,
Slc17a6, Slc19a2, Slc1a4, Slc25a25, Socs3, Sox11, Spag4, Sphk1, Spp1, Spry1, Spry2, Spry4, Srxn1, Stat3, Stc1, Stk38l, Suv39h1, Svep1, Syt4, Tac1, Tagln2, Tbc1d1, Tead1, Tent5a, Tent5b,
Tfpi2, Tgif1, Tgm2, Tifa, Timp1, Timp3, Tinagl1, Tinf2, Tiparp, Tm4sf1, Tmem252, Tmem88, Tmsb15b2, Tnf, Tnfrsf12a, Tnfrsf1a, Tnip2, Tp53rkb, Tpm4, Trh, Trim16, Trim72, Trmt10c, Tsc22d2, Tslp,
Uaca, Uap1, Upp1, Usp36, Vgf, Vps37b, Wdr45b, Xirp1, Zbtb41, Zfand2a, Zbtb35, Zfp36, Zfp36l1, Zkscan5, Zrsr2-ps1, Zswim6

Down-regulated or lower (159):
Abcg2, Adra1d, Akap7, Aldh1b1, Ankrd27, Ankrd49, Arg1, Arhgef2, Asb8, B3galt4, Bcat2, Bmyc, Calhm2, Camsap3, Ca7, Ccdc177, Ccdc28a, Ccdc90b, Cfap97, Chrac1, Chst12, Cldn5, Nat8f5, Coa4, Cog8,
Cptp, Cxcl12, Cyb561d2, Cyth3, Dact2, Dbp, Dclk3, Dctd, Dcun1d2, Ddc, DDIT4L2, Dnaaf10, Dnajc14, Dnal4, Dnmt1, Dtwd1, Dusp9, Emcn, Ephb3, Fbxl6, Fkbpl, Frg1, Frs3, Fzd2, Gdf10,
Gemin4, Golga5, Golm1, Gpr12, Gpr34, Gtf2h4, Hey1, Htr1a, Id3, Ift70a1, Ift70b, Il16, Ilf3, Inhbb, LOC100366259, Nxpe4, Pierce2, Lrrc24, Lrrn2, Lrtm2, Lsm10, Lsm8, Ltc4s, Matcap1, Mppe1,
Mpped2, Mtfmt, Mtfp1, Pwwp3a, Myadm, Mycl, Myo5b, Neurod6, Nppc, Npy5r, Nr3c2, Nudt22, Ocln, Oprl1, Orai3, Otub2, P2ry12, Palm3, Pgap4, Phlda2, Plgrkt, Pomgnt2, Pop7, Prom1, Prr12,
Psmg3, Ptcd2, Pwwp2b, Pxdn, Pxylp1, Rab3d, Rab40b, Rabif, Rad52, Rapgefl1, Rasl10a, Rdh14, Pagr1, Erg28, Prr36, Znf846, RT1-A3, RT1-N1, RT1-T24-3, Rtn4r, Senp7, Setd6, Siglecf, Slc22a8, Slc2a6,
Slc30a6, Slc38a9, Slc7a4, SLCO1A2, Smpdl3b, Sox18, Spryd4, Sstr3, Syt17, Tefm, Tifab, Tmem119, Tmem121, Tmem176b, Tmem177, Tmem204, Tnfaip8, Tnfrsf25, Tradd, Traip, Trmt5, Tspan8, Ttc8, Tut1, Wdr44,
Wnt9a, Xk, Xkr8, Zbtb45, Zc3h6, Zfp688, Zfyve28, Zmym1, Zfp467
